Gene list: Ixazomib citrate_C32
Species: Homo sapiens
Database: Harmonizome dataset Tahoe Therapeutics Tahoe 100M Perturbation Atlas
Description: Ixazomib citrate perturbation in C32 cell line (Tahoe Therapeutics)
Set type: drug perturbation
Association: gene-drug perturbation associations by differential expression of gene following drug perturbation
Measurement: gene expression by RNA-seq

Increased expression (100):
MT2A, BHLHE40, NAMPT, PI15, VMP1, TMEM178B, RTN4, PTPN12, MRTFA, SLC2A3, DSCAM, ARL6IP1, LOC112694756, APLP2, PPFIBP1, SPRED1, WWTR1, RBM33, CHD1, STAT3, RNF145, NFKBIZ, VCL, SERPINA3, APP,
PUM2, ICAM1, CDC73, CTNND1, HNRNPM, HNRNPA2B1, WASL, ARRDC3, FBXO7, CUL3, CCNL1, ZNF654, HIF1A, AFDN, WDR43, EIF4A2, PDLIM5, MSN, MT1X, SPTBN1, MED13L, ZYX, TAPBP, CAPZA2, LEF1,
BNIP3, EPS8, NEK7, HIVEP2, CNOT4, TOP2A, MYH9, BIRC2, KDM3A, NPM1, TRIB1, SPRED2, AHR, ELL2, IL6ST, SERINC1, WBP11, LUC7L2, UGP2, TPR, HIPK3, ACSL3, RGS2, ELF2, RHOJ,
PPME1, TOP1, MBNL1, EIF3E, GBP2, BCL6, RSRC2, CORO1C, RAD23B, PXMP2, FAM3C, UBE2D3, GLS2, MATR3, BRD2, FERMT2, RYK, CTNNB1, EGLN1, MIDEAS, HBP1, PUM1, YBX3, MTERF1, SLK

Decreased expression (100):
IMMP2L MAGI2 FN1 HSPA5 IGFBP5 NLGN1 GPC6 HSP90B1 HSP90AA1 VGF TMTC2 MDGA2 NPAS2 GAPDH NDRG1 SOX5 ERO1A GBE1 VIM EHBP1 SCFD2 NAV3 SCD MAML3 MACROD2
PDIA3 CUX1 RBMS3 PTK2 TIMP3 NBAS FRMD4A ZBTB20 SERPINE2 LINGO2 GDF15 ENO1 CTTNBP2 RUNX1 ITPR1 CALU FBXL7 TMEM123 SNTB1 CALR CDK14 HLA-B TAC4 HMCN1 DCBLD2
TRIM2 NPC1 PLCB1 P4HB MRPS6 TBC1D22A OXR1 HSPB1 HILPDA SEMA3A PDIA4 DCT PTTG1IP KIRREL1 CD109 HMGA2 MMP16 PTPRD COL19A1 CANX AKAP12 WSB1 TNFRSF19 ZNF704 FHIT
PTPRM LRMDA TMSB10 NEGR1 BACE2 IL1RAPL1 S100A6 IGF1R TULP4 LSAMP PLIN2 KMT2C RNF24 TAX1BP1 NRCAM LARGE1 HSPG2 EBF1 PDE10A FMNL2 MTHFD1L SEMA5A MARCKS AHCYL2 LAMB1
